BRD-K36740062_GSK-1070916_MCF7_24_h_0.12_um
Homo sapiens, Harmonizome dataset LINCS L1000 CMAP Signatures of Differentially Expressed Genes for Small Molecules

Set type: small molecule perturbation
Association: gene-small molecule associations by differential expression of gene following small molecule perturbation
Measurement: gene expression by L1000 assay

Increased expression (46):
1060P11.3, ALDH1A3, ANXA4, CD9, CDKN1A, CHAC1, CXCL8, CXCR4, DDIT4, DUOX2, F2RL1, FGFR3, FOS, FOXF1, GADD45A, GBP2, GDF15, GJA1, GSN, HBD, HK2, KRT13, LCN2, LRRC17, LY6D,
MPZL2, MTCL1, NID1, NPTX2, NR4A2, PDGFD, PDZK1IP1, PLK2, PPL, QPCT, RGS1, S100A2, S100A7, SCD5, SERINC5, SGK1, SLC3A1, SMAD3, STC1, STC2, TGFBR2

Decreased expression (20):
KIF14, PBK, TREM1, STMN1, H4C3, CDC20, PDLIM1, PTPRN2, MKI67, TSPAN13, PSD3, GAS1, RPS11, TMPO, ZCCHC2, PDPN, IGFBP2, ESR1, EBP, PLK1
